Organism: Homo sapiens
Source: Harmonizome dataset LINCS L1000 CMAP Signatures of Differentially Expressed Genes for Small Molecules
Set type: small molecule perturbation
Association: gene-small molecule associations by differential expression of gene following small molecule perturbation
Measurement: gene expression by L1000 assay

Increased expression (252):
GFPT1, IRF7, IFI6, H2BC4, RELB, IFIT3, COL15A1, NEDD4L, H2BC5, BAG3, APOLD1, EDN3, LAMP3, H3C10, TAF1D, TNFAIP6, STC2, OSER1, CD55, ZNF331, CADM1, TFAP2C, HMOX1, WIPI1, GNAS,
HSPA6, SLC2A3, LYN, TWIST1, EFNA1, UPP1, FKBP14, MUC5B, AKAP12, GAGE3, JAG1, IFIH1, CEBPG, PTGS2, SGK1, ZBTB10, KLF6, KRT6A, RHOB, USP18, ADM, SOBP, SLPI, HSPA1A, H2BC12L,
RRAD, CEP15, COL1A1, KLF9, BRD4, IGL, GADD45A, FOSL2, CD163, NEB, NR4A3, TNIP1, HECA, ARMCX1, IGFBP5, TPD52, DNAJB2, AQP1, TSPYL2, FOSB, MAGEA1, BACH1, RGS2, RSAD2, RGS16,
ZNF91, BCL6, RNF19B, TIMP3, KDM3A, IFI27, DNAJB9, BTG3, BRD2, KLF4, MAFF, JMJD6, EPAS1, ADAMTS5, ISG15, HERC6, GSTA1, MAGEA4, PMAIP1, RANBP2, SCGB2A1, CITED2, NFIL3, TSC22D3, OASL,
VEGFA, RYBP, SNAI2, NFKBIB, H2AC6, TRIB1, ELANE, CEBPA, OAS1, IFIT1, FOSL1, SOS1, ACKR3, TRIB3, KRT17, XIST, PCDH17, GTF2B, MIR22HG, HSPA5, HYOU1, INHBA, CREB3L2, IL6, LAPTM5,
ASS1, MTSS1, CXCL2, MS4A3, ICAM1, JUND, GADD45B, C5AR1, MAFB, C1QA, KLK5, IFRD1, PHLDA1, CA1, RIOK3, TUBB2A, MX1, CEMIP2, GARS1, HSPB1, PLPP1, PELI1, 1060P11.3, LIN37, FN1,
CA2, HLA-E, EGFL6, GABARAPL1, PLPP3, SOD2, DNAJC3, RND1, NFKBIA, KRT23, PTGER4, HBEGF, H1-2, SAT1, EREG, SLC3A2, FOS, HIVEP2, CAVIN3, COXFA4L2, SPARCL1, CPE, RCBTB2, RB1CC1, DDIT4,
KRT5, IER5, IRF9, IFI44, RGCC, NKX3-1, CPM, MSMB, ATF3, SOCS1, KLF5, OSBPL1A, AZGP1, SFN, PPP1R15A, CTSL, CDC42BPA, ALDOC, NTRK2, DUSP5, CD74, NUCB2, GAB2, IGF1, PLIN2,
PLVAP, NUPR1, FOXO3, DEPP1, CDKN1A, CCNL1, ID2, MMP1, OAS2, CCL20, DDIT3, SNAPC1, JUN, EIF2AK3, SDC2, HSPA13, DUSP1, H2BC12, TRIM36, STC1, TCF4, HSPH1, HERC5, BTG1, PRSS23,
PCSK5, IGKV1-5, KLHL24, MXI1, CXCL8, H2BC8, HILPDA, IFI44L, ISG20, S100A8, TNFAIP3, INHBB, ARG2, SEC63, ATF4, SERPINE1, TUFT1, SERPINB2, KRT14, CXCL3, IL11, HOMER3, PLAU, DNAJB1, MAP1LC3B,
ZNF165, GLRX

Decreased expression (167):
ABCC3, ABCD3, ABHD10, ACSF2, ACSL5, ACTN1, ADD3, ADGRE5, ADH1B, ADH5, AKAP7, AKR1C3, AKT1, ALOX5, ANP32A, ANXA7, AP1S1, AP5M1, ARL6IP5, ASB13, B3GNT1, BDH1, BMP4, BTBD1, C7,
CAPN1, CAPZA2, CASP6, CCL19, CCNA2, CCNF, CD46, CD59, CDCA4, CDH2, CDK1, COG2, COG4, COL3A1, CTSW, CYBA, DALRD3, DCK, DDHD2, DDX3Y, DENND2D, DNAJC12, DPYSL2, ECI2, EIF4E,
ERBB2, ERMP1, FERMT1, FGFR3, FGFR4, FLOT2, GALNT11, GCHFR, GFUS, GINS2, GLB1, GLOD4, GOLGA8A, GPD1L, GZMK, HADH, HIGD1A, HMGCS2, ICMT, ID1, IMP3, KAZN, KCNMA1, KDM5D, KIAA0485,
KRCC1, LEPR, LOXL1, LPCAT1, LRBA, LSM6, LTA4H, LY75, LYPLA1, MET, MPZL1, MRPL12, MTHFD1, MTMR1, MXRA5, MYCBP, MYH10, NAT1, NBEAL2, NIPSNAP1, NME4, NNT, NPM3, NQO1, NR2F1,
NR2F2, NSL1, NUDCD3, NUP210, OSBPL8, PCYOX1L, PDHB, PHB1, PIP4K2B, PLAT, PLEKHJ1, POLE2, PON2, PPA2, PPT1, PRKCA, PRORP, PTGDS, PXMP2, QDPR, RAB11A, RIOX1, RNF43, RPA1, RPIA,
RPL22, RPS4Y1, RPS6KA1, SCP2, SEL1L3, SEPTIN11, SERPINB6, SERPINE2, SKIC8, SLC16A3, SLC1A1, SLC25A15, SLC37A4, SLC5A6, SMARCE1, SORD, SORL1, SRSF1, SRSF7, SUCLG2, SUPT16H, SUV39H1, TAF15, TBC1D16, TBC1D4,
TCN1, TFPI2, TGFBR2, TLCD3A, TMC5, TMEM168, TMX1, TSEN2, TSPAN4, TSPAN8, TUBB, UCHL1, UNC13B, VOPP1, WWP1, YWHAE, ZNF185

Gene set: BRD-K25737009_-666_HT29_24.0_h_40.0_um
